Organism: Homo sapiens
Source: Harmonizome dataset Carcinogenome Chemical Perturbation Carcinogenicity Signatures
Set type: small molecule perturbation
Association: gene-small molecule perturbation associations by differential expression of gene following small molecule perturbation
Measurement: gene expression by L1000 assay

Increased expression (25):
- PPP1R13B (protein phosphatase 1 regulatory subunit 13B)
- HERC6 (HECT and RLD domain containing E3 ubiquitin protein ligase family member 6)
- ANO1 (anoctamin 1)
- PRR15L (proline rich 15 like)
- ATP11B (ATPase phospholipid transporting 11B (putative))
- ADRB2 (adrenoceptor beta 2)
- E2F2 (E2F transcription factor 2)
- ABCC5 (ATP binding cassette subfamily C member 5)
- AMDHD2 (amidohydrolase domain containing 2)
- PFKL (phosphofructokinase, liver type)
- AGL (amylo-alpha-1,6-glucosidase and 4-alpha-glucanotransferase)
- LPAR2 (lysophosphatidic acid receptor 2)
- SLC27A3 (solute carrier family 27 member 3)
- CSK (C-terminal Src kinase)
- NOSIP (nitric oxide synthase interacting protein)
- HYOU1 (hypoxia up-regulated 1)
- TLR4 (toll like receptor 4)
- KCNK1 (potassium two pore domain channel subfamily K member 1)
- TBP (TATA-box binding protein)
- PPARG (peroxisome proliferator activated receptor gamma)
- VGLL4 (vestigial like family member 4)
- KLHL9 (kelch like family member 9)
- CX3CR1 (C-X3-C motif chemokine receptor 1)
- CDK19 (cyclin dependent kinase 19)
- ZNF589 (zinc finger protein 589)

Decreased expression (22):
CCNB2, IARS2, HERPUD1, TRIB3, MRPS16, OXA1L, THAP11, TLCD3A, FBXL12, TUBB6, FGFR4, CDC20, CHMP4B, LOC124907782, VAT1, KDM3A, EIF5, EGF, CCNB1, MAP4K4, HSD17B11, CXCL2

Set: CRCGN012_HEPG2_24H:N06
1,2-dibromoethane 1.22 um perturbation at 24 h in HEPG2 (Carcinogenome)
